Gene set: Cdh1 KO mouse GSE31771 sample 2483
Species: Mus musculus
Database: Enrichr library Gene Perturbations from GEO
Study: GSE31771
Set type: genes differentially expressed after knockdown, knockout, mutation or overexpression of the named gene
Resource: http://www.ncbi.nlm.nih.gov/geo/

Up-regulated or higher (258):
Mmp19, Reg1, Ddah1, Flnb, A4galt, Ccr5, Rnd3, Des, Olfml2b, Itga1, Anxa3, Bgn, Suox, Mfap5, B4galt1, Ccl3, Tnfrsf12a, Dusp4, Cel, Slit3, Lims2, Itih5, Laptm5, Pdgfra, Ccn2,
Prss32, B4galt6, Fn1, Vmn1r232, Pgm1, Plaur, Capg, Btc, Dmp1, Mboat1, Tgfb3, Coxfa4l3, Rtl3, Pmepa1, Plek, Vcan, Plat, Tnnc1, Try10, Myl7, Serping1, Cxcr2, Nexn, Itga5, Amy2a4,
Pglyrp1, Phldb2, Gcnt1, Lgals3, Ifitm1, Ms4a4a, Epha2, Anxa10, Itgb3, Kcnf1, S100a14, Ccn3, Mmp13, Ly6a, Tm4sf4, Il1r2, Cpb1, Gpx2, Tgfbr2, Reg3b, Alox5ap, S100a6, Myof, Fhl2, Gm6133,
Il1rl1, Ppef1, Agpat4, Cd44, Penk, Il1r1, Hk2, Osmr, Medag, S100a8, Il33, Lilrb4a, Clu, Or4c109, Fxyd5, Crispld2, Fxyd6, Ifitm6, Vmn1r201, Prrg4, Smox, Vip, Il1rl2, Ccr1, Plet1,
Fabp6, Ren1, Ahnak, Gml, Arl14, Col18a1, C3ar1, Serpina3f, Actc1, Fcgr4, Mmp10, Vmn1r22, Fam3d, Ang4, Lyz2, Try5, Ptgs1, Ecm1, Bmp8b, Lcn2, Gml2, Tyrobp, Fos, Itgb2, Krt23,
Adamts1, Mmp7, Zg16, Tlr13, Cd74, Gsta4, Csf2rb, Sorbs2, Sprr1a, Sprr2b, Slc25a24, Col12a1, Cxcl16, Lama5, Lypd8l, C5ar1, Lmna, Or8k37, Muc17, Lyz1, Rap2b, Slc16a3, Tmprss2, Cldn4, AI607873,
Cd53, Nrk, Ifi209, Itgam, Sprr2e, Ca9, Tmcc3, Hacd4, Abcc9, Uty, Mpzl2, C1qb, Kcnj8, Nes, Cfh, Slc10a2, Npr2, Cldn3, Gna14, Plau, Anxa1, Dusp1, Pdpn, Hs3st1, Mpeg1,
Thbs4, Ddx3y, Ada, Ccn1, C1s2, Casq2, Slc9a2, Slc2a1, Macc1, Hspb1, Hsd11b1, Sprr1b, Gpd2, Krt20, Grem1, Reg3g, Amy1, Slc2a3, Mir410, Tinagl1, Mmp9, Akr1b8, Clec4n, Flnc, Ly6d,
Ptgs2, Il1b, Cyp2c65, Cybb, Serpinb9b, Il1rn, C1rb, Ms4a6d, Nid1, Gprc5a, Igfbp2, Areg, Ceacam1, Milr1, Ly6c1, Clec4a3, Saa3, Ereg, Eif2s3y, Try4, Ccr2, Vstm5, Capn2, Pnliprp2, Tnfrsf1b,
Runx1, Tnc, Ier3, Dgka, Serinc2, Lpcat4, Synm, Atf3, Ly6f, C1s1, Ednra, Col8a1, Slc6a14, Eln, Cald1, Sprr2a2, Vnn1, Pde4b, Serpine2, Lamc2, Edn1, Duoxa2, Spp1, Fcgr3, Nr4a1,
Pgf, Tmem120b, Oxct1, Kcnmb1, Htra1, Hk1, Egr1, F3

Down-regulated or lower (341):
Slc23a1, Alpk3, Gpx3, A1cf, Otc, Ephx2, H2-T27, Snx8, Enpep, Amn, Afp, Gm10768, Cyp4f13, Sult3a1, Afm, Akr1c13, Bex4, Lrrc39, Hao2, Selenop, Abcg5, Slc10a5, Cebpa, Lect2, Xkr9,
Renbp, Tmem51, Hyal5, Aoc1, Dao, Kif12, Gga2, Abhd18, Sult1b1, Slc9a3, Abhd1, Ugt2b37, Rab42, 9930014A18Rik, Dpp7, Ugt2b35, Pm20d1, Insl6, Aqp11, Slc5a11, Hexb, Aldh1b1, Naga, Stra6l, AAdacl4fm3, Fhit,
Slc6a20a, Fabp1, Cubn, Mfsd12, Commd6, Cth, Igf2os, Mme, Cldn8, Fuca1, Arsa, Mylk3, Gal3st2c, Pcsk5, Mamdc4, Scin, Rnf208, Cd36, Cryz, Mcoln3, Slc17a5, Pcyt2, Slc26a3, C8g, Ces1e,
Slc66a1, Tmem37, Sectm1a, Immp2l, Sugct, Slc34a3, Cyp2c68, G6pc1, Pdzk1, Cln8, Lrat, Pyroxd2, Hint2, Abcg8, Gda, Aph1c, Acot3, Tmem9, Acvr1c, Adtrp, Akr1c19, Btnl1, Hebp1, Smpdl3a, Acot6,
Slc38a7, Aqp8, Nox4, Slc38a6, Tmem144, Enpp5, Enpp7, Prxl2a, Smcp, Serpina1a, Epb41l3, Ssxb10, Fga, Fggy, Kcnk4, Asl, Proz, Dio1, Acot4, Btnl2, H2-Q8, Cst6, Maob, C2, Dpyd,
Trappc2l, Tnfsf10, Ca8, Nat8, Sdr16c5, 2010003K11Rik, Npl, LOC100045026, Ctsl, Clec2e, Slc60a2-ps2, Spink1, Slc2a2, Mgst1, Zfp987, Ifit1, Adora2b, Abca13, S100a1, Gm826, Ctns, Slc26a1, Adissp, Pck1, Slc25a34,
Qdpr, Shpk, Fbp1, Gm5424, Amdhd2, Asah2, H2-Q2, Adh1, Snhg7, 1810055G02Rik, Fahd1, Acaa2, Reep6, Tmem86b, Mafb, Naip7, Slc17a4, Cyp2c69, Gm8615, Nr1h4, Prrx1, Casp1, BC035947, Akap19, Fabp2,
Dhrs11, Rgn, Cat, Slc30a2, Tifa, Meltf, Spp2, Cyp2c67, Hadh, Ctsa, Arsg, Or12e1, Cyp2u1, Clic5, Tmem135, Acad11, Hnf4g, Hacl1, Serpina1c, Slc15a1, Ugt2b5, Btnl5-ps, Naaladl2, Papss1, Cyp2c23,
Paqr9, Tmem171, Ms4a10, Naaladl1, Ace, Slc15a2, Cfi, Hpgds, Akr1c12, Slc38a3, Adi1, Cyp2w1, Siae, BC021614, Gpr155, AI317395, Or5b109, Nrn1, Nherf4, H2-T3, Pipox, Mogat2, Sycp3, Leap2, Nags,
C1qtnf12, Uap1l1, Calml4, Pdzk1ip1, Ifit1bl2, 2010106E10Rik, Slc39a8, Rmdn3, Gpr151, Apoc3, Prodh, Hexa, Btnl4, Glb1, Cldn1, Bbox1, Ehhadh, Cgref1, Cmtm8, Slc6a3, Col6a5, Lrrn1, Abcb11, Clec2h, Naprt,
Serpina1b, Fah, Slc16a10, Bphl, Faah, Prr5l, Nr0b2, Fgb, Ces2c, Cln3, Xlr3b, Rorc, Thnsl2, Nsun4, Pon3, Olfm4, Slc37a4, Agmo, Smim24, Nhlrc3, Ugt2b36, S100g, Anks4b, Ccdc198, Cyp2d26,
Agpat3, Cmpk2, Fmo4, F10, Tcirg1, Tmem184a, Sema7a, Ros1, Lrrc19, Fuca2, Tdrp, Hmgcs2, Dcst2, Rab11fip5, Trim12a, Npc1l1, Folr1, Pnpo, Lratd2, Galc, H2-Q10, AI464131, Mep1a, Gpt, Pecr,
Cyp2j13, Tlcd4, Cpn1, Eif1ad6, Ctso, Creb3l3, Acot1, Golt1a, Tcn2, Slc11a2, Slc7a8, Sectm1b, Hsd17b13, Dab1, Mptx1, Hpn, Tubal3, Adgrg7, Mcoln1, Slc46a3, Timd2, Ugt2b38, Gucd1, Stard5, Slc18a1,
Chpt1, Lct, Akr1c14, Pxmp4, Ugt2a3, Enpp3, Sult1d1, Slc39a5, Ces1c, Galm, Prlr, Man2b2, St3gal3, Mfsd11, Ces2e
